# TDP43 Motor neuron Knockdown GSE77707

Organism: Homo sapiens
Source: Enrichr library RNA-Seq Disease Gene and Drug Signatures from GEO
Set type: genes differentially expressed between conditions of a GEO RNA-seq study
Resource: http://www.ncbi.nlm.nih.gov/geo/

Up-regulated or higher (497):
MAPRE1, IRGQ, SUPT6H, EPHB2, SYT1, TIMP2, CTNNA2, RTN4, RPL5, RANBP2, MSMO1, RPS17, RPL10A, FUT9, XRCC5, PLEC, RGPD6, CHD7, RAB15, MAPT, PCM1, ATP1A3, MACF1, TSPYL4, PJA2,
ST13, ATXN3, GPRASP2, TRIO, TP53BP1, ATP6V1A, GPRASP1, RANBP6, ANXA2, DCHS1, BLCAP, HYOU1, LSS, RAPGEF2, RPS27, SOD2, PLEKHA8, RPSA, HBB, SCG3, UBA2, UNC5C, ACSL4, RBM39, NSF,
GNAL, C14orf132, PTMA, PAK3, RPLP0, FSIP2, POLR2B, ADGRL3, FAM13B, MAP2, CCDC88A, RPL11, PBRM1, AHNAK2, YWHAQ, PHF3, USP22, HSPA9, FDFT1, DCAF7, EIF4A2, ITSN1, INPP5F, NISCH, SLIT3,
VCP, NEDD4L, RPL17, PTGES3, AGRN, HMGCR, USP33, ADD2, ST8SIA3, CSE1L, SRP9, CBX1, NACA, MGAT5, NFE2L1, BLOC1S6, NPEPPS, GTF2IP4, TMEM45A, ARPC3, RUSC2, NCOA2, AP000769, AGTPBP1, CLTC,
ZMYM2, RGS4, PSMD4, KLC1, ZNF664, HSPA4, NDRG4, CDS2, ATP13A3, ZNF91, PEBP1, CD200, RTN1, PGK1, YWHAE, INA, SRRT, HUWE1, EEF1A2, DBN1, EPB41, XPO1, SRSF3, ATCAY, BDP1,
RCAN2, COX7C, HNRNPC, ATF2, RAB3GAP2, DUSP4, SNRPN, DPYSL3, ANKRD36, H3-3B, LRP1, SOX4, SKA2, HSPA8, KIF5A, PGRMC1, RPAP2, SPIN1, USP11, ARPP19, HOXA5, TNRC6B, ZNF33B, DIDO1, PREPL,
VAT1, L1CAM, G3BP2, FXR1, SPTAN1, TRIP12, RAD23B, KIF21B, CHGB, TFRC, AC010970, KLHL7, CADM4, BRD2, CEP170, C11orf58, GOLGB1, PRKACB, STOX2, CAMSAP2, SON, RABEP1, SCRN1, AP3D1, TUBB,
HDLBP, PPIA, HECTD4, LONRF2, PNMA2, ANK3, SPTBN2, TNPO2, RPL6, TMED8, MSH2, PDIA3, SET, LSAMP, VAT1L, CRMP1, CADM3, JAKMIP2, BCAT1, PRKDC, GOLM1, SERINC1, MARCKSL1, PTP4A2, CHD4,
DDX17, MEIS2, RPS8, MFN2, DNAJC10, MYCBP2, DCTN5, SCD, VCAN, FAM168A, GTF2I, LONP2, DHX15, UBR4, ITFG1, NAP1L1, MIPOL1, ADD1, KDM1A, TPR, NCAM1, DNM3, SCD5, SACS, CHD2,
SPAG9, SUPT16H, AP2M1, MT-CO1, CLASP2, STMN1, NOPCHAP1, SBF1, CBX5, PGAP1, DYNLL2, MORF4L1, HNRNPU, PSPC1, APLP2, RDH11, FAM168B, AC011043, ARHGEF12, APC, CDC25A, PPP2CA, SMG1, CDC50A, CDV3,
NSG2, HARS1, ARMCX2, PLEKHB2, BRSK1, RIMS3, RPS18, PHIP, YWHAB, USP9X, IDI1, LRRN3, USP9Y, EIF4A1, MT-CO3, GDI1, ELAVL2, TAOK1, CELF1, ZNF292, BAZ1B, EZR, DHCR24, CALM3, ZNF121,
YBX1, PABPC1, SCARB2, PSMD1, TMEM33, NSD1, GANAB, AKAP11, NSD2, PLD3, NGFR, TBC1D8B, PRTG, HAPSTR1, SYNE2, PPP2R5C, NUCKS1, ZNF286A, PTCH2, RPL31, APBB1, RPL37, RPS11, SARS1, HSP90AA1,
FRK, UBB, HSP90AB1, DPYSL2, DCX, HS6ST1, PCNT, AKAP9, TMEM35A, RPS6, FAT3, CHD9, NUMA1, EIF3C, MYEF2, GTF2IP1, CYP51A1, MMD, CALM1, UBA1, SNAP25, PARP1, ACIN1, SRSF1, RBBP7,
VEZT, CAPN1, SOX11, SNX6, KIF21A, CLSTN2, CANX, RAB3B, CD24, MAP1A, EEF1B2, PPP2R1A, HERC1, LRRK1, GABARAPL1, CALM2, ASH1L, ATP2B1, MYO9A, EIF3F, RASAL2, RPL4, HSP90B1, PCSK5, ARHGAP21,
ALDOA, ASTN2, EEF2, VMA21, NRCAM, TOPBP1, SNX30, SMARCA4, RP11-382A20, ONECUT2, PJA1, KMT2A, DZIP3, ABLIM1, OPA1, BAZ2B, HLTF, AKAP6, NAPB, ATP5F1A, GAPDH, EIF4G2, TUBB3, HNRNPH1, SF3B2,
KIF1B, SMC1A, MTRNR2L12, PDE4DIP, PDIA6, HSPA12A, CKAP5, YWHAH, PSAP, FAM171B, TTC3, KIF5C, EIF3A, CEP350, MAP4K4, SEZ6L2, LARP1, CLSTN1, ACVR2B, MYT1, ENAH, LCOR, RBFOX2, DYNC1H1, LBH,
MYH10, RPN1, CAMSAP1, BPTF, RHOB, SQLE, ADAR, MLEC, EID1, RPL13A, SUDS3, DLG5, MEIS1, IPO5, PFN2, KIF1A, CPSF6, IGF2R, SRP14, MKRN1, USP24, TRA2B, YWHAG, WDR74, EEF1A1,
TCAF1, CHL1, ARMCX3, UCHL1, EEF1G, PTEN, TRIM2, GPC2, XPR1, TRIM36, NPM1, BICD2, MDN1, AQR, GPI, CSRNP3, CHD8, EIF4B, RPL3, KIAA1328, EDIL3, CLSTN3, EIF3L, CCDC90B, PKIA,
CNST, NGRN, FAM241A, RPS3, DICER1, TMBIM6, MAP1B, MICA, UHMK1, HIP1, TNKS, ZNF33A, MAPK8IP3, EFR3B, EIF4G3, DDB1, TRIM37, PPIP5K2, MAP4, APLP1, SUPT5H, ICE1, SLC1A2, TERF2IP, PIP4K2B,
SRSF7, DCTN1, PRPH, ENO2, SLIT2, ZYG11B, MORC4, WDR47, TGFBR1, DHX9, RAB6B, DDX6, CCT6A, RALGDS, PRKAR1A, LMNB2, PNISR, INTU, IARS1, CAPRIN1, SF3B1, HK1

Down-regulated or lower (496):
CNTNAP5, TIPRL, SERPINH1, FMNL2, SESN3, MEST, CDKN1A, OSBPL8, RMND5A, IGFBP2, SEMA3C, CADM1, ADGRL2, SREK1, RPS24, RP11-673C5, PKM, PRKCE, YIPF5, ACVR2A, GNAI3, RACK1, TPM1, DACT1, NCAM2,
SSB, BASP1, COL5A1, PMEPA1, IL1RAP, S1PR1, SLC44A5, ANKRD46, PLK2, PLEKHG1, RAB3C, SMU1, SERPINE1, PTPRA, HSBP1, ALDH18A1, ROBO1, ACTG1, PDS5B, DLG3, SPARC, IGSF3, CSRP2, DNMT3A, DLC1,
NBAS, IGFBP7, NREP, DST, ANKRD50, YWHAZ, ACTA2, CAP1, PGM3, MYO1B, KDM4A, RIMBP3C, TNKS2, PROM1, TUBB2B, GABRA3, GNAQ, FKBP9, NIPAL3, PDXDC1, GNA13, NONO, NAP1L5, GRIA2, ACTN1,
FSTL1, NRXN1, FNIP2, PPEF2, SLC16A1, TRAF4, COL3A1, MMP16, GJA1, MTURN, EMC10, BMPER, RCC2, UBA6, CAMK2D, BAALC, RPL26, NRAS, TAFA2, PPA1, SGTB, MB21D2, PAPPA, ADSS2, ARL4C,
DSEL, RBP1, HNRNPA0, TBL1XR1, DYRK2, ATP2B4, FUBP1, ARL6IP5, TMEM170B, EIF4G1, LDLRAD4, BLMH, MED24, BTRC, HDIP1, CDH11, TNFRSF10B, USP46, SIKE1, TRIM13, HMGB1, HLA-A, NXPE3, GNB4, COMMD2,
COL1A2, ZNF512B, MYL9, NNT, MRPL35, ALPK2, NCBP2, RO60, SPAST, SBNO2, RAI14, FNBP1L, RPL29, FBN1, RAB14, SKIL, ACTR3, ARL5B, SMARCAD1, RNF130, TAGLN, YARS1, JAK1, ATP6V1B2, ENO1,
JPT1, FLNC, ATP5F1B, MDM2, GSN, NPPB, TOP2B, CCND2, CNIH1, TRIB2, CSRP1, ZNF354B, DCBLD2, DPYSL4, EXOC5, KPNA3, CALU, MTMR4, SVOP, CHRM3, SNCAIP, REEP1, VMP1, LIFR, ARHGAP28,
ACTR1A, ANXA5, CISD1, PAFAH1B1, GALNT17, PPP4R1, COMMD7, NSG1, KCTD16, ADAM9, MARK1, SH3BP4, ATL1, COL12A1, SORT1, TGFBI, GLIPR2, TCEAL4, AP2B1, KIDINS220, DAAM1, RUFY3, MYO18A, TPM4, CXADR,
MAZ, TGFB2, MMP2, WDR41, RPRM, COL5A2, CASP3, RPS7, SCG2, UBE2H, RYR2, ADAM19, CCN2, TUBA1C, FERMT2, SOCS2, CCSAP, SOCS3, MOAP1, MARCKS, ARID5B, PEG10, ITGAV, SDC2, CYCS,
PRMT2, ENOX2, MRFAP1L1, TMSB15A, FRMD6, LTN1, SLCO5A1, FOXP1, RAB2A, HSDL1, LHFPL6, AGPS, LGR4, ARFGAP2, HSPA2, MAP4K5, MAPK6, IL6ST, RAP1B, ARPC5, GABARAPL2, HSPD1, IGFBP5, ADAM17, FNDC3B,
FSCN1, MAPK1, FBXO30, CDK6, AP1S2, COL1A1, PIK3R3, FZD3, ANP32E, FBXO21, FN1, EIF5, OTUD4, LRRTM4, STX7, PRKCZ, RNF14, COL18A1, ACTR2, SKIC3, AKAP13, NCOA4, GALNTL6, FAT1, LDHB,
GLIPR1, SMS, FLNA, MAGED2, SGCB, PANK3, DNAJA1, SLC25A13, DPYSL5, KDM5B, UBE2Q1, DSTN, SLC17A8, PSMA4, NECAP1, LIMS1, MAN2A1, FBN2, ARMH4, TMEM132B, LOXL2, CDKN2B, SV2C, ROBO3, PDE4B,
PPP1R14C, RPS4Y1, NRSN1, CNN3, FLNB, XKR4, PGM2L1, SLC6A15, CSDE1, TOP2A, ETNK1, RNF152, LAPTM4B, QKI, NPTX2, ACTG2, RAB11A, NACC2, RPL15, PTP4A1, SLC4A7, PTPRG, EI24, CEMIP2, PRSS23,
SESTD1, GAP43, LAMB1, DKK2, COL2A1, ILDR2, SAMD11, GRIA1, RPL7L1, COL11A1, SLC25A3, KIF3B, PAQR3, FBXL19, PTBP2, PTPRF, PLLP, CCND1, SCRG1, ST6GALNAC3, UBE4A, SLC4A8, KALRN, HRK, RNF144A,
SLC5A7, TPM2, SQSTM1, APP, CDH2, PTPRD, BZW1, WDR82, PLCG2, MYL6, ANKRD1, USP47, ZMYM4, DDX5, HNRNPDL, FBXW7, MATR3, BZW2, EXT2, NWD2, ANKRD28, IFI16, PAPSS1, PPP3CA, CDH6,
NIPSNAP3A, PSEN1, SCN9A, HDHD2, APPBP2, PSD3, DSTYK, CLIC4, TARDBP, PIKFYVE, TUBB2A, TUBA1A, COL4A1, MSN, ZBTB10, TMEM183A, DUSP6, CCDC43, GAPVD1, CTNNA1, GALC, DCLK1, MMP14, IGFBP3, H1-5,
XPOT, ITGB1, BCL6, LIN7C, SMIM13, NEFM, VCL, CCNI, KIF5B, RHOU, AZIN1, HDAC2, NELL2, CHN1, YES1, PSMB7, CERK, PALLD, YIPF6, HMCN1, ENC1, SNW1, RPS15A, POLR3A, ENOPH1,
AHNAK, PLCXD2, RHOBTB3, HNRNPK, BTF3L4, NAA50, SLC2A3, CTTN, SH3BGRL2, HMGCS1, OGT, CALD1, TUBA1B, ZNF711, ANKRD6, TNC, AKAP12, JUN, MPDZ, TNPO1, PTN, VIM, STMN2, PRRC2B, INHBA,
CKAP4, SLC38A1, UBE2Z, SCAMP1, PRUNE2, PEX26, HECTD1, RPL24, NUP160, TUBB6, TMEM169, TAGLN2, TMSB4X, RASGRF2, PTTG1IP, SEC63, C8orf33, KRAS, PLOD2, NUAK1, CCT2, NRP1, SPTBN1, ARHGAP36, COL4A2,
SULF1, ADAMTS12, ZFHX3, CXXC5, DOK6, NEK7, PAFAH1B2, KATNAL1, TMEM65, PLS3, DDX3X, TMOD2, ATP8A2, EPS15, CDH7, PSMC3, ACTB, PDP1, AKIRIN1, TDG, DNAJB6

Study: GSE77707
